Organism: Homo sapiens
Source: Enrichr library LINCS L1000 Chem Pert
Set type: genes differentially expressed after treatment with a drug or compound
Resource: https://clue.io/

Up-regulated or higher (55):
- MUC1 (mucin 1, cell surface associated)
- LTF (lactotransferrin)
- VCAN (versican)
- VTCN1 (V-set domain containing T cell activation inhibitor 1)
- CYP1A1 (cytochrome P450 family 1 subfamily A member 1)
- RRAS (RAS related)
- DDX3Y (DEAD-box helicase 3 Y-linked)
- CXCL3 (C-X-C motif chemokine ligand 3)
- PRR15L (proline rich 15 like)
- TRPS1 (transcriptional repressor GATA binding 1)
- TSC22D3 (TSC22 domain family member 3)
- PIR (pirin)
- CXCL13 (C-X-C motif chemokine ligand 13)
- CFB (complement factor B)
- FABP7 (fatty acid binding protein 7)
- EEIG1 (estrogen-induced osteoclastogenesis regulator 1)
- H2AC6 (H2A clustered histone 6)
- FOXO4 (forkhead box O4)
- HMGCS1 (3-hydroxy-3-methylglutaryl-CoA synthase 1)
- STK26 (serine/threonine kinase 26)
- ABHD4 (abhydrolase domain containing 4, N-acyl phospholipase B)
- PBXIP1 (PBX homeobox interacting protein 1)
- BPGM (bisphosphoglycerate mutase)
- FXYD3 (FXYD domain containing ion transport regulator 3)
- WIF1 (Wnt inhibitory factor 1)
- CLU (clusterin)
- FGG (fibrinogen gamma chain)
- KDM3A (lysine demethylase 3A)
- ERBB4 (erb-b2 receptor tyrosine kinase 4)
- TFPI (tissue factor pathway inhibitor)
- DEPP1 (DEPP autophagy regulator 1)
- ARHGEF6 (Rac/Cdc42 guanine nucleotide exchange factor 6)
- GPM6B (glycoprotein M6B)
- TGFBR3 (transforming growth factor beta receptor 3)
- GABRP (gamma-aminobutyric acid type A receptor subunit pi)
- BLVRB (biliverdin reductase B)
- GAS1 (growth arrest specific 1)
- PLAGL1 (PLAG1 like zinc finger 1)
- ME1 (malic enzyme 1)
- SELENBP1 (selenium binding protein 1)
- TCN1 (transcobalamin 1)
- ELF5 (E74 like ETS transcription factor 5)
- SELENOP (selenoprotein P)
- PIP5K1B (phosphatidylinositol-4-phosphate 5-kinase type 1 beta)
- HMOX1 (heme oxygenase 1)
- PROM1 (prominin 1)
- HILPDA (hypoxia inducible lipid droplet associated)
- CREG1 (cellular repressor of E1A stimulated genes 1)
- IFI44L (interferon induced protein 44 like)
- SPARC (secreted protein acidic and cysteine rich)
- KDELR3 (KDEL endoplasmic reticulum protein retention receptor 3)
- COBL (cordon-bleu WH2 repeat protein)
- EPHX1 (epoxide hydrolase 1)
- DLK1 (delta like non-canonical Notch ligand 1)
- CHI3L1 (chitinase 3 like 1)

Down-regulated or lower (40):
CCN1, CAV1, OSBPL3, DUSP4, ALDH1A3, TGFA, S100A2, UPP1, CAB39, ALCAM, ID1, TNFRSF11B, CD1E, ZEB1, PFKP, NRP1, ADIRF, FOSL1, EGR2, LEF1, SLC43A3, NUAK1, MMP9, FSD1, TFPI2,
CTNNAL1, CDC42EP3, TSPYL5, CAV2, F3, CD24, IFRD2, NUP93, CCND1, EIF5A, MYO1B, SLIRP, AXL, TPRKB, CHST15

Gene set: LJP006 BT20 24H-gefitinib-10
